# Capivasertib_SW 1271

Organism: Homo sapiens
Source: Harmonizome dataset Tahoe Therapeutics Tahoe 100M Perturbation Atlas
Set type: drug perturbation
Association: gene-drug perturbation associations by differential expression of gene following drug perturbation
Measurement: gene expression by RNA-seq

Capivasertib perturbation in SW 1271 cell line (Tahoe Therapeutics)

Increased expression (100):
- HIVEP2 (HIVEP zinc finger 2)
- INTS6 (integrator complex subunit 6)
- SMAD3 (SMAD family member 3)
- ZSWIM6 (zinc finger SWIM-type containing 6)
- ABTB2 (ankyrin repeat and BTB domain containing 2)
- DSCAM (DS cell adhesion molecule)
- PRKCA (protein kinase C alpha)
- NUFIP2 (nuclear FMR1 interacting protein 2)
- SAMD4A (sterile alpha motif domain containing 4A)
- ELOF1 (elongation factor 1)
- HSPA8 (heat shock protein family A (Hsp70) member 8)
- SMYD3 (SET and MYND domain containing 3)
- SPTAN1 (spectrin alpha, non-erythrocytic 1)
- RALY (RALY heterogeneous nuclear ribonucleoprotein)
- PCNX4 (pecanex 4)
- ANO6 (anoctamin 6)
- ANKRD17 (ankyrin repeat domain 17)
- SEMA3C (semaphorin 3C)
- PALM2AKAP2 (PALM2 and AKAP2 fusion)
- ZC3H12C (zinc finger CCCH-type containing 12C)
- KDM4B (lysine demethylase 4B)
- GLS2 (glutaminase 2)
- PCCA (propionyl-CoA carboxylase subunit alpha)
- SIK2 (salt inducible kinase 2)
- ZNF638 (zinc finger protein 638)
- NABP1 (nucleic acid binding protein 1)
- CRIM1 (cysteine rich transmembrane BMP regulator 1)
- BICD1 (BICD cargo adaptor 1)
- NEDD4L (NEDD4 like E3 ubiquitin protein ligase)
- JARID2 (jumonji and AT-rich interaction domain containing 2)
- UBR4 (ubiquitin protein ligase E3 component n-recognin 4)
- ANKRD33B (ankyrin repeat domain 33B)
- IQCJ-SCHIP1 (IQCJ-SCHIP1 readthrough)
- CAB39 (calcium binding protein 39)
- WDR33 (WD repeat domain 33)
- TTC17 (tetratricopeptide repeat domain 17)
- FBXL7 (F-box and leucine rich repeat protein 7)
- SEC16A (SEC16 homolog A, endoplasmic reticulum export factor)
- WWTR1 (WW domain containing transcription regulator 1)
- NRDC (nardilysin convertase)
- SLC6A6 (solute carrier family 6 member 6)
- RCOR1 (REST corepressor 1)
- VPS13C (vacuolar protein sorting 13 homolog C)
- MDGA2 (MAM domain containing glycosylphosphatidylinositol anchor 2)
- NLRP1 (NLR family pyrin domain containing 1)
- MTMR3 (myotubularin related protein 3)
- RASSF8 (Ras association domain family member 8)
- HIVEP1 (HIVEP zinc finger 1)
- HPCAL1 (hippocalcin like 1)
- TAF4B (TATA-box binding protein associated factor 4b)
- NOTCH2 (notch receptor 2)
- METTL15 (methyltransferase 15, mitochondrial 12S rRNA N4-cytidine)
- GOSR2 (golgi SNAP receptor complex member 2)
- MB21D2 (Mab-21 domain containing 2)
- GLRX (glutaredoxin)
- FAM114A1 (family with sequence similarity 114 member A1)
- HLA-B (major histocompatibility complex, class I, B)
- PLPP1 (phospholipid phosphatase 1)
- RBM12 (RNA binding motif protein 12)
- ZNF655 (zinc finger protein 655)
- JAK1 (Janus kinase 1)
- STPG4 (sperm-tail PG-rich repeat containing 4)
- FAM177A1 (family with sequence similarity 177 member A1)
- FOXO1 (forkhead box O1)
- EIF5 (eukaryotic translation initiation factor 5)
- PFKFB3 (6-phosphofructo-2-kinase/fructose-2,6-biphosphatase 3)
- RNF34 (ring finger protein 34)
- EPB41L2 (erythrocyte membrane protein band 4.1 like 2)
- RPL3 (ribosomal protein L3)
- COL5A1 (collagen type V alpha 1 chain)
- OXCT1 (3-oxoacid CoA-transferase 1)
- SLC25A37 (solute carrier family 25 member 37)
- FKBP15 (FKBP prolyl isomerase family member 15)
- TRPC1 (transient receptor potential cation channel subfamily C member 1)
- MBNL2 (muscleblind like splicing regulator 2)
- GNA12 (G protein subunit alpha 12)
- CAPRIN2 (caprin family member 2)
- SLC41A2 (solute carrier family 41 member 2)
- FNIP1 (folliculin interacting protein 1)
- HDAC9 (histone deacetylase 9)
- UBE2E2 (ubiquitin conjugating enzyme E2 E2)
- MINDY2 (MINDY lysine 48 deubiquitinase 2)
- RPS2 (ribosomal protein S2)
- NPTN (neuroplastin)
- OPHN1 (oligophrenin 1)
- BRD2 (bromodomain containing 2)
- ELOVL7 (ELOVL fatty acid elongase 7)
- GPC5 (glypican 5)
- PHACTR4 (phosphatase and actin regulator 4)
- EEF1A1 (eukaryotic translation elongation factor 1 alpha 1)
- ENSA (endosulfine alpha)
- GUK1 (guanylate kinase 1)
- STAU2 (staufen double-stranded RNA binding protein 2)
- BMAL2 (basic helix-loop-helix ARNT like 2)
- LGALS12 (galectin 12)
- HEATR5B (HEAT repeat containing 5B)
- OSBP2 (oxysterol binding protein 2)
- TRIM24 (tripartite motif containing 24)
- KCNMA1 (potassium calcium-activated channel subfamily M alpha 1)
- AGRN (agrin)

Decreased expression (100):
GAPDH, VIM, TMSB10, PTMA, LDHA, IGFBP3, HSP90AA1, CD44, CALM1, RBM39, NUCKS1, PKM, YBX3, ZC3HAV1, POTEF, TOP2A, NAMPT, DEK, LRRFIP1, HILPDA, NDRG1, RPLP1, IGF2, ERC2, ITGB1,
TPX2, TPM4, MATR3, ZMYND8, YWHAZ, NAP1L1, PNRC1, HNRNPA2B1, GBE1, IER3, DIAPH3, ERO1A, MT2A, PITPNC1, MKI67, RAD51B, SMC4, PABPC1, HNRNPU, PNISR, TPI1, CENPF, CALM2, P4HA1, TMEM123,
UACA, SREK1, TXNRD1, PGK1, IQGAP1, SETD5, NF1, TUBA1B, RPL7, ANXA2, NUP58, TAF1D, SEMA3A, ITCH, CDKAL1, TPT1, MAP1B, CCNI, ANXA1, RPL35A, FTH1, LGALS1, SPAG9, RTN4, CNOT2,
DNER, RPS13, BDP1, BIRC3, ZBTB20, NCOR1, PBX3, PSMA7, RPLP0, FTL, THSD4, WAC, MTDH, EGR1, VDAC1, ASH1L, RPS23, PRR11, RBPJ, SEPTIN7, IFITM3, TPR, HSP90AB1, SERPINE1, UGCG
